Organism: Homo sapiens
Source: Harmonizome dataset Tahoe Therapeutics Tahoe 100M Perturbation Atlas
Set type: drug perturbation
Association: gene-drug perturbation associations by differential expression of gene following drug perturbation
Measurement: gene expression by RNA-seq

Increased expression (100):
- COL1A1 (collagen type I alpha 1 chain)
- FN1 (fibronectin 1)
- COL1A2 (collagen type I alpha 2 chain)
- TIMP3 (TIMP metallopeptidase inhibitor 3)
- COL6A3 (collagen type VI alpha 3 chain)
- TPM4 (tropomyosin 4)
- EXT1 (exostosin glycosyltransferase 1)
- CALD1 (caldesmon 1)
- PABPC1 (poly(A) binding protein cytoplasmic 1)
- ACTG1 (actin gamma 1)
- ST3GAL1 (ST3 beta-galactoside alpha-2,3-sialyltransferase 1)
- ATP13A3 (ATPase 13A3)
- ANKRD11 (ankyrin repeat domain 11)
- LOX (lysyl oxidase)
- PLEC (plectin)
- TMEM158 (transmembrane protein 158)
- SOD2 (superoxide dismutase 2)
- RAB7A (RAB7A, member RAS oncogene family)
- SPOCK1 (SPARC (osteonectin), cwcv and kazal like domains proteoglycan 1)
- INHBA (inhibin subunit beta A)
- VCAN (versican)
- COL7A1 (collagen type VII alpha 1 chain)
- SDC2 (syndecan 2)
- RND3 (Rho family GTPase 3)
- SPAG9 (sperm associated antigen 9)
- FLNA (filamin A)
- ITGB1 (integrin subunit beta 1)
- HMCN1 (hemicentin 1)
- TMSB4X (thymosin beta 4 X-linked)
- ZBTB38 (zinc finger and BTB domain containing 38)
- COPA (coat protein complex I subunit alpha)
- JARID2 (jumonji and AT-rich interaction domain containing 2)
- S100A10 (S100 calcium binding protein A10)
- HYCC1 (hyccin PI4KA lipid kinase complex subunit 1)
- LTBP1 (latent transforming growth factor beta binding protein 1)
- MYH9 (myosin heavy chain 9)
- SEC31A (SEC31 homolog A, COPII component)
- IL6ST (interleukin 6 cytokine family signal transducer)
- SP100 (SP100 nuclear body protein)
- PFKFB4 (6-phosphofructo-2-kinase/fructose-2,6-biphosphatase 4)
- EEF1A1 (eukaryotic translation elongation factor 1 alpha 1)
- ITGA5 (integrin subunit alpha 5)
- HOOK2 (hook microtubule tethering protein 2)
- PDIA5 (protein disulfide isomerase family A member 5)
- RRBP1 (ribosome binding protein 1)
- VIM (vimentin)
- FBN1 (fibrillin 1)
- PICALM (phosphatidylinositol binding clathrin assembly protein)
- ARL4C (ARF like GTPase 4C)
- TUBB (tubulin beta class I)
- ZFAND3 (zinc finger AN1-type containing 3)
- HDLBP (high density lipoprotein binding protein)
- PXDN (peroxidasin)
- AHNAK (AHNAK nucleoprotein)
- CAVIN1 (caveolae associated protein 1)
- FNDC3B (fibronectin type III domain containing 3B)
- COL3A1 (collagen type III alpha 1 chain)
- AKT3 (AKT serine/threonine kinase 3)
- S100A9 (S100 calcium binding protein A9)
- TFG (trafficking from ER to golgi regulator)
- CCNY (cyclin Y)
- VCL (vinculin)
- NEK10 (NIMA related kinase 10)
- KLF7 (KLF transcription factor 7)
- GARS1 (glycyl-tRNA synthetase 1)
- GNB1 (G protein subunit beta 1)
- RICTOR (RPTOR independent companion of MTOR complex 2)
- PRRC2C (proline rich coiled-coil 2C)
- FUS (FUS DNA/RNA binding protein)
- HNRNPM (heterogeneous nuclear ribonucleoprotein M)
- ZNF644 (zinc finger protein 644)
- RASAL2 (RAS protein activator like 2)
- PSME4 (proteasome activator subunit 4)
- KPNB1 (karyopherin subunit beta 1)
- TNFRSF10B (TNF receptor superfamily member 10b)
- ACTN1 (actinin alpha 1)
- RIGI (RNA sensor RIG-I)
- LIMS1 (LIM zinc finger domain containing 1)
- HIVEP2 (HIVEP zinc finger 2)
- SLC39A14 (solute carrier family 39 member 14)
- IQGAP1 (IQ motif containing GTPase activating protein 1)
- LAMB3 (laminin subunit beta 3)
- THY1 (Thy-1 cell surface antigen)
- PARP12 (poly(ADP-ribose) polymerase family member 12)
- PRRX1 (paired related homeobox 1)
- URI1 (URI1 prefoldin like chaperone)
- GSK3B (glycogen synthase kinase 3 beta)
- TBC1D10A (TBC1 domain family member 10A)
- NKAIN3 (sodium/potassium transporting ATPase interacting 3)
- PARD3 (par-3 family cell polarity regulator)
- USP36 (ubiquitin specific peptidase 36)
- KDM6B (lysine demethylase 6B)
- CTNNA1 (catenin alpha 1)
- SAFB2 (scaffold attachment factor B2)
- CNOT1 (CCR4-NOT transcription complex subunit 1)
- LHFPL2 (LHFPL tetraspan subfamily member 2)
- OSMR (oncostatin M receptor)
- SNX9 (sorting nexin 9)
- TMEM39A (transmembrane protein 39A)
- MYO10 (myosin X)

Decreased expression (100):
MT2A, NDRG1, SERPINE1, SPARC, FTH1, HSPA5, GBE1, FTL, TMSB10, TIMP1, B2M, BNIP3L, HSP90B1, STC1, RPS3, LGALS1, HMGA2, HSP90AB1, RPS6, TRIO, PTMA, RPS12, CXCL8, ZBTB20, IFI6,
ENO1, GAPDH, PLOD2, RPL37A, RPS19, RPL23, LDHA, EFNA5, MAGI2, RPL36, EGFR, RPS8, RBMS3, UQCRB, RPL31, PSD3, RACK1, RPS14, LOXL2, PPFIBP1, EPHB1, DLG1, PGK1, HSP90AA1, EIF1,
SMYD3, PRELID2, PDE4D, CALM1, RPL18, NALF1, P4HB, CANX, RPL12, KMT2E, RPL19, PDIA6, NPM1, IGFBP7, PAG1, PDE10A, RPS2, MYDGF, COX6C, PLAUR, NFAT5, BNC2, RPL9, RPS17, CDH13,
ZCCHC7, UBR5, NAP1L1, SUPT3H, IFITM3, ANGPTL4, RPL37, SEC61G, ACAP2, CD63, RPLP1, PSMA7, HILPDA, CALR, ZEB2, RPL11, SET, ARF4, NBEAL1, NACA, CST3, DSTN, UBE2E2, LOC112694756, RPL30

Set: S-Adenosyl-L-methionine (disulfate tosylate)_HS-578T
S-Adenosyl-L-methionine (disulfate tosylate) perturbation in HS-578T cell line (Tahoe Therapeutics)
